Organism: Homo sapiens
Source: Enrichr library LINCS L1000 Chem Pert
Set type: genes differentially expressed after treatment with a drug or compound
Resource: https://clue.io/

Up-regulated or higher (16):
ASRGL1 ATP11B RAD51C ITSN1 CTNNA1 BAZ2A HDGFL3 GATA3 ESR1 ABCC3 TIPARP HADHA PTK2B CD320 PUM2 MSX1

Down-regulated or lower (5):
- CBFA2T2 (CBFA2/RUNX1 partner transcriptional co-repressor 2)
- AMDHD2 (amidohydrolase domain containing 2)
- EXOSC4 (exosome component 4)
- BBIP1 (BBSome interacting protein 1)
- HOXB8 (homeobox B8)

Gene set: CPC008 A375 6H-kuc104491 kuc104491n-10.0
